CPC014 PHH 24H-BRD-K52911425-10.0
Homo sapiens, Enrichr library LINCS L1000 Chem Pert

Set type: genes differentially expressed after treatment with a drug or compound
Resource: https://clue.io/

Up-regulated or higher (17):
LGI1, COL1A2, ICAM3, NPHP4, HK1, DARS1, ITFG2, RRP1B, ANKRD34C, EHD2, EPS15, NRXN2, CASP6, TRIM13, SORBS3, RPL23AP7, VCAM1

Down-regulated or lower (52):
- STAT5B (signal transducer and activator of transcription 5B)
- APMAP (adipocyte plasma membrane associated protein)
- SLC35F2 (solute carrier family 35 member F2)
- ITGA8 (integrin subunit alpha 8)
- CD53 (CD53 molecule)
- CETN3 (centrin 3)
- CD55 (CD55 molecule (Cromer blood group))
- C1orf56 (chromosome 1 open reading frame 56)
- B4GALT4 (beta-1,4-galactosyltransferase 4)
- CES3 (carboxylesterase 3)
- CACNA1I (calcium voltage-gated channel subunit alpha1 I)
- UBE3B (ubiquitin protein ligase E3B)
- GABRR2 (gamma-aminobutyric acid type A receptor subunit rho2)
- LINC01565 (long independently transcribed non-coding RNA 1565)
- ATP5MJ (ATP synthase membrane subunit j)
- APOOL (apolipoprotein O like)
- FADS3 (fatty acid desaturase 3)
- IGF2R (insulin like growth factor 2 receptor)
- CHMP6 (charged multivesicular body protein 6)
- CDC14B (cell division cycle 14B)
- FAM149B1 (family with sequence similarity 149 member B1)
- HHEX (hematopoietically expressed homeobox)
- TMEM230 (transmembrane protein 230)
- CLN3 (CLN3 lysosomal/endosomal transmembrane protein, battenin)
- BDH2 (3-hydroxybutyrate dehydrogenase 2)
- CIAO3 (cytosolic iron-sulfur assembly component 3)
- ENPP1 (ectonucleotide pyrophosphatase/phosphodiesterase 1)
- BMP5 (bone morphogenetic protein 5)
- ASF1A (anti-silencing function 1A histone chaperone)
- CCDC25 (coiled-coil domain containing 25)
- DRAM1 (DNA damage regulated autophagy modulator 1)
- ANXA11 (annexin A11)
- APEH (acylaminoacyl-peptide hydrolase)
- EID1 (EP300 interacting inhibitor of differentiation 1)
- DNAJB4 (DnaJ heat shock protein family (Hsp40) member B4)
- PSMC6 (proteasome 26S subunit, ATPase 6)
- APC2 (APC regulator of Wnt signaling pathway 2)
- ANKRD36BP2 (ankyrin repeat domain 36B pseudogene 2)
- BAHCC1 (BAH domain and coiled-coil containing 1)
- HLA-DMA (major histocompatibility complex, class II, DM alpha)
- BAD (BCL2 associated agonist of cell death)
- CNOT4 (CCR4-NOT transcription complex subunit 4)
- HLA-DRA (major histocompatibility complex, class II, DR alpha)
- ARL6IP1 (ARL6 interacting reticulophagy regulator 1)
- IPO7 (importin 7)
- DEGS1 (delta 4-desaturase, sphingolipid 1)
- DPYD (dihydropyrimidine dehydrogenase)
- FXYD7 (FXYD domain containing ion transport regulator 7)
- DUSP26 (dual specificity phosphatase 26)
- CRB1 (crumbs cell polarity complex component 1)
- ADAMTS7 (ADAM metallopeptidase with thrombospondin type 1 motif 7)
- WNT6 (Wnt family member 6)
